Set: LJP006 HS578T 3H-Y-39983-10
Species: Homo sapiens
Database: Enrichr library LINCS L1000 Chem Pert
Set type: genes differentially expressed after treatment with a drug or compound
Resource: https://clue.io/

Up-regulated or higher (73):
ABAT, ACLY, AK1, AKR1C1, AKR1C2, ALDH1A3, ALDH2, ALDH3A2, ARL6IP5, ASAH1, ATP6V0E2, AXL, BHLHE40, CD55, CD9, CELSR1, CFB, COCH, DAD1, EFEMP1, FABP4, FHL1, FOXF1, GLS, GPD1L,
GPX3, HSD17B4, HSPB8, IDS, INPP5F, LAPTM4B, LGALS8, LIMCH1, LPL, LTA4H, LTBP4, MAGED1, MALL, ME1, MLF1, MXRA7, NBL1, NKX2-1, NMU, PECR, PFKM, PGC, PLAC8, PRKCZ, RBPMS,
RELB, RGS2, RPS6KA1, RPS6KA3, RSU1, SERPINE2, SERPINF1, SFTPA2, SFTPB, SLC1A1, SMARCA1, SOX11, ST3GAL5, STX1A, TFPI2, TGFB1, TGM2, TIMP3, TMEM45A, TUSC3, UBE3B, VPS16, ZMYM2

Down-regulated or lower (113):
- RPP38 (ribonuclease P/MRP subunit p38)
- GPM6B (glycoprotein M6B)
- USP1 (ubiquitin specific peptidase 1)
- CCNF (cyclin F)
- ARID5B (AT-rich interaction domain 5B)
- DDIT4 (DNA damage inducible transcript 4)
- EMX2 (empty spiracles homeobox 2)
- KAZN (kazrin, periplakin interacting protein)
- LMO2 (LIM domain only 2)
- SMAD1 (SMAD family member 1)
- CNOT4 (CCR4-NOT transcription complex subunit 4)
- PROM1 (prominin 1)
- PMAIP1 (phorbol-12-myristate-13-acetate-induced protein 1)
- XBP1 (X-box binding protein 1)
- CITED2 (Cbp/p300 interacting transactivator with ED-rich tail 2)
- DAB2 (DAB adaptor protein 2)
- TFAP2A (transcription factor AP-2 alpha)
- GADD45A (growth arrest and DNA damage inducible alpha)
- DACH1 (dachshund family transcription factor 1)
- AHR (aryl hydrocarbon receptor)
- CX3CR1 (C-X3-C motif chemokine receptor 1)
- ZNF443 (zinc finger protein 443)
- KLHL9 (kelch like family member 9)
- TFAP2C (transcription factor AP-2 gamma)
- FUT4 (fucosyltransferase 4)
- E2F3 (E2F transcription factor 3)
- DNAJB9 (DnaJ heat shock protein family (Hsp40) member B9)
- ZFP36L2 (ZFP36 like 2 zinc finger CCCH-type)
- F2RL1 (F2R like trypsin receptor 1)
- DEPP1 (DEPP autophagy regulator 1)
- TOX (thymocyte selection associated high mobility group box)
- CCNE2 (cyclin E2)
- ID2 (inhibitor of DNA binding 2)
- BHLHE41 (basic helix-loop-helix family member e41)
- PTGER4 (prostaglandin E receptor 4)
- CCN1 (cellular communication network factor 1)
- EDN1 (endothelin 1)
- TGIF1 (TGFB induced factor homeobox 1)
- GATA3 (GATA binding protein 3)
- HMOX1 (heme oxygenase 1)
- CAMK2N1 (calcium/calmodulin dependent protein kinase II inhibitor 1)
- HMGCR (3-hydroxy-3-methylglutaryl-CoA reductase)
- HERPUD1 (homocysteine inducible ER protein with ubiquitin like domain 1)
- CDCA8 (cell division cycle associated 8)
- CCNB1 (cyclin B1)
- NUP153 (nucleoporin 153)
- MYC (MYC proto-oncogene, bHLH transcription factor)
- MAT2A (methionine adenosyltransferase 2A)
- NEDD9 (neural precursor cell expressed, developmentally down-regulated 9)
- FXYD3 (FXYD domain containing ion transport regulator 3)
- TNPO1 (transportin 1)
- SOX4 (SRY-box transcription factor 4)
- RRS1 (regulator of ribosome synthesis 1)
- PLK2 (polo like kinase 2)
- HILPDA (hypoxia inducible lipid droplet associated)
- OSR2 (odd-skipped related transciption factor 2)
- IER2 (immediate early response 2)
- MYBL1 (MYB proto-oncogene like 1)
- U2AF1 (U2 small nuclear RNA auxiliary factor 1)
- IER5 (immediate early response 5)
- MRPL15 (mitochondrial ribosomal protein L15)
- MMP12 (matrix metallopeptidase 12)
- INSIG1 (insulin induced gene 1)
- EGR2 (early growth response 2)
- TIMM9 (translocase of inner mitochondrial membrane 9)
- ANGPT2 (angiopoietin 2)
- DKK1 (dickkopf Wnt signaling pathway inhibitor 1)
- HSPA13 (heat shock protein family A (Hsp70) member 13)
- CDCA4 (cell division cycle associated 4)
- HEPH (hephaestin)
- DNAJC6 (DnaJ heat shock protein family (Hsp40) member C6)
- VCAN (versican)
- CD24 (CD24 molecule)
- MAFB (MAF bZIP transcription factor B)
- PPBP (pro-platelet basic protein)
- DNAJB1 (DnaJ heat shock protein family (Hsp40) member B1)
- SERPINE1 (serpin family E member 1)
- SUV39H1 (SUV39H1 histone lysine methyltransferase)
- TCN1 (transcobalamin 1)
- PTRH2 (peptidyl-tRNA hydrolase 2)
- JUN (Jun proto-oncogene, AP-1 transcription factor subunit)
- RHOB (ras homolog family member B)
- IVNS1ABP (influenza virus NS1A binding protein)
- CD200 (CD200 molecule)
- CEBPB (CCAAT enhancer binding protein beta)
- KDM3A (lysine demethylase 3A)
- IFI27 (interferon alpha inducible protein 27)
- MTF2 (metal response element binding transcription factor 2)
- ZEB2 (zinc finger E-box binding homeobox 2)
- MARCKS (myristoylated alanine rich protein kinase C substrate)
- FADD (Fas associated via death domain)
- KLF6 (KLF transcription factor 6)
- NFE2 (nuclear factor, erythroid 2)
- EIF5 (eukaryotic translation initiation factor 5)
- BAMBI (BMP and activin membrane bound inhibitor)
- ADM (adrenomedullin)
- RSBN1 (round spermatid basic protein 1)
- PTX3 (pentraxin 3)
- INHBB (inhibin subunit beta B)
- LEF1 (lymphoid enhancer binding factor 1)
- DUSP5 (dual specificity phosphatase 5)
- TMEM70 (transmembrane protein 70)
- EFHD1 (EF-hand domain family member D1)
- BEX4 (brain expressed X-linked 4)
- HOXA10 (homeobox A10)
- LOC100505650
- RND3 (Rho family GTPase 3)
- MME (membrane metalloendopeptidase)
- ARL4C (ARF like GTPase 4C)
- BTG1 (BTG anti-proliferation factor 1)
- SLC25A6 (solute carrier family 25 member 6)
- GADD45B (growth arrest and DNA damage inducible beta)
- NOL11 (nucleolar protein 11)
